LJP005 MDAMB231 3H-CGP-60474-0.12
Homo sapiens, Enrichr library LINCS L1000 Chem Pert

Set type: genes differentially expressed after treatment with a drug or compound
Resource: https://clue.io/

Up-regulated or higher (38):
- LTB (lymphotoxin beta)
- COTL1 (coactosin like F-actin binding protein 1)
- TSPAN13 (tetraspanin 13)
- GNB5 (G protein subunit beta 5)
- RPS27L (ribosomal protein S27 like)
- CAV1 (caveolin 1)
- PFKM (phosphofructokinase, muscle)
- LAPTM4B (lysosomal protein transmembrane 4 beta)
- FRZB (frizzled related protein)
- SEL1L3 (SEL1L family member 3)
- HSDL2 (hydroxysteroid dehydrogenase like 2)
- TRAC (T cell receptor alpha constant)
- FABP4 (fatty acid binding protein 4)
- MAGEA6 (MAGE family member A6)
- MAST2 (microtubule associated serine/threonine kinase 2)
- KDM5A (lysine demethylase 5A)
- MAGEA3 (MAGE family member A3)
- CYFIP2 (cytoplasmic FMR1 interacting protein 2)
- RBP1 (retinol binding protein 1)
- LPL (lipoprotein lipase)
- VWA5A (von Willebrand factor A domain containing 5A)
- ITPR3 (inositol 1,4,5-trisphosphate receptor type 3)
- SRPX (sushi repeat containing protein X-linked)
- NUPR1 (nuclear protein 1, transcriptional regulator)
- GALNT6 (polypeptide N-acetylgalactosaminyltransferase 6)
- RUBCNL (rubicon like autophagy enhancer)
- RGS10 (regulator of G protein signaling 10)
- MLF1 (myeloid leukemia factor 1)
- COL3A1 (collagen type III alpha 1 chain)
- FBLN5 (fibulin 5)
- OSBPL9 (oxysterol binding protein like 9)
- AGR2 (anterior gradient 2, protein disulphide isomerase family member)
- CD59 (CD59 molecule (CD59 blood group))
- PKIA (cAMP-dependent protein kinase inhibitor alpha)
- TPGS2 (tubulin polyglutamylase complex subunit 2)
- SERPINE2 (serpin family E member 2)
- TMT1A (thiol methyltransferase 1A)
- DNAJC12 (DnaJ heat shock protein family (Hsp40) member C12)

Down-regulated or lower (82):
- ZFP36L2 (ZFP36 like 2 zinc finger CCCH-type)
- GABPB1 (GA binding protein transcription factor subunit beta 1)
- SMAD3 (SMAD family member 3)
- E2F2 (E2F transcription factor 2)
- KLHL21 (kelch like family member 21)
- PHLDA1 (pleckstrin homology like domain family A member 1)
- MCL1 (MCL1 apoptosis regulator, BCL2 family member)
- RBM15 (RNA binding motif protein 15)
- WEE1 (WEE1 G2 checkpoint kinase)
- NFKBIA (NFKB inhibitor alpha)
- SLC19A2 (solute carrier family 19 member 2)
- ZMIZ1 (zinc finger MIZ-type containing 1)
- CDKN2AIP (CDKN2A interacting protein)
- DDIT4 (DNA damage inducible transcript 4)
- GNAS (GNAS complex locus)
- CCNE2 (cyclin E2)
- MAFB (MAF bZIP transcription factor B)
- FZD7 (frizzled class receptor 7)
- GAS1 (growth arrest specific 1)
- DNAJB1 (DnaJ heat shock protein family (Hsp40) member B1)
- NFIL3 (nuclear factor, interleukin 3 regulated)
- CD24 (CD24 molecule)
- CLU (clusterin)
- SIAH2 (siah E3 ubiquitin protein ligase 2)
- DUSP5 (dual specificity phosphatase 5)
- PFKFB3 (6-phosphofructo-2-kinase/fructose-2,6-biphosphatase 3)
- SGK1 (serum/glucocorticoid regulated kinase 1)
- ADO (2-aminoethanethiol dioxygenase)
- KRT19 (keratin 19)
- DUSP4 (dual specificity phosphatase 4)
- JAG1 (jagged canonical Notch ligand 1)
- CDK5R1 (cyclin dependent kinase 5 regulatory subunit 1)
- NUP62 (nucleoporin 62)
- NOP56 (NOP56 ribonucleoprotein)
- SOX9 (SRY-box transcription factor 9)
- ADM (adrenomedullin)
- ZBTB16 (zinc finger and BTB domain containing 16)
- ZNF430 (zinc finger protein 430)
- UAP1 (UDP-N-acetylglucosamine pyrophosphorylase 1)
- MTF2 (metal response element binding transcription factor 2)
- CDC25A (cell division cycle 25A)
- BTG1 (BTG anti-proliferation factor 1)
- SOCS1 (suppressor of cytokine signaling 1)
- ETV5 (ETS variant transcription factor 5)
- KRT14 (keratin 14)
- RIN2 (Ras and Rab interactor 2)
- KLF5 (KLF transcription factor 5)
- TGFBR3 (transforming growth factor beta receptor 3)
- IER3 (immediate early response 3)
- BMP4 (bone morphogenetic protein 4)
- PLK2 (polo like kinase 2)
- SLC20A1 (solute carrier family 20 member 1)
- TOB1 (transducer of ERBB2, 1)
- PER2 (period circadian regulator 2)
- POLR1C (RNA polymerase I and III subunit C)
- MAFF (MAF bZIP transcription factor F)
- B4GALT5 (beta-1,4-galactosyltransferase 5)
- IER5 (immediate early response 5)
- VSNL1 (visinin like 1)
- SNAI2 (snail family transcriptional repressor 2)
- CCNF (cyclin F)
- JMJD6 (jumonji domain containing 6, arginine demethylase and lysine hydroxylase)
- MYC (MYC proto-oncogene, bHLH transcription factor)
- FBXL12 (F-box and leucine rich repeat protein 12)
- CDCA4 (cell division cycle associated 4)
- AMD1 (adenosylmethionine decarboxylase 1)
- TUFT1 (tuftelin 1)
- GADD45B (growth arrest and DNA damage inducible beta)
- ATP1B1 (ATPase Na+/K+ transporting subunit beta 1)
- EIF5 (eukaryotic translation initiation factor 5)
- CCL4 (C-C motif chemokine ligand 4)
- NET1 (neuroepithelial cell transforming 1)
- ZEB2 (zinc finger E-box binding homeobox 2)
- MAT2A (methionine adenosyltransferase 2A)
- GJA1 (gap junction protein alpha 1)
- HMGCS1 (3-hydroxy-3-methylglutaryl-CoA synthase 1)
- ADRB2 (adrenoceptor beta 2)
- EIF4A1 (eukaryotic translation initiation factor 4A1)
- ZFP36L1 (ZFP36 like 1 zinc finger CCCH-type)
- CEBPB (CCAAT enhancer binding protein beta)
- TSC22D2 (TSC22 domain family member 2)
- GZMB (granzyme B)
